Set: Facilitates Quantitative Mettl5 Brain GSE153138 1
Species: Mus musculus
Database: Enrichr library RNAseq Automatic GEO Signatures Mouse
Study: GSE153138
Set type: genes differentially expressed between conditions of a GEO RNA-seq study

Up-regulated or higher (250):
1700109H08Rik, 2310030G06Rik, 2410002F23Rik, A930011G23Rik, Ackr1, Adam11, Ager, Amer3, Ammecr1, Ankra2, Ankrd16, Ano2, Apol7b, Arl4a, Atad5, Atp1a1, Atp6-ps, Auts2, BC089491, Birc3, Bmp1, Cacna1d, Cadm3, Carmil3, Ccn2,
Ccno, Ccsap, Ccser1, Cdon, Cfh, Cherp, Cln6, Cnn2, Cnr1, Col6a4, Cort, Cpt1b, CR974586.6, Cracdl, Cwc22, Cyth3, Dcaf15, Ddi2, Ddx42, Dennd6b, Dffb, Dgat2, Dpysl4, Dyrk1a, Edc4,
Edn1, Eef2k, Endov, Eng, Epc2, Ern1, Ext1, Ezr, Fam135a, Fbrsl1, Fbxl9, Fem1a, Flna, Flnc, Fnbp4, Foxo1, Fubp3, Gcfc2, Gm10231, Gm10243, Gm10643, Gm14416, Gm28035, Gm28438, Gm3002,
GM42688, Gm8226, Gpr173, Gramd1c, Grwd1, Gse1, Gtpbp8, Guf1, Hdac10, Hemk2, Hexd, Hfm1, Hirip3, Hmgb3, Hmgcs2, Icosl, Iffo2, Igfbp3, Ighmbp2, Igsf21, Ino80, Ipo5, Ism1, Itih2, Jph1,
Kat6b, Kcnj4, Klhl40, Kmt2b, Krabd3, Lamb1, Lamtor3l, Larp4b, Lca5, Leng8, Sap25, Lrrn2, Lsp1, Mamstr, Mctp1, Med12, Mgat4b, Mideas, Mlxip, Mphosph9, Mtmr3, Mtpap, Muc3a, Mustn1, Naa16,
Naa40, Ncapd3, Ndst1, Neurod2, Nfrkb, Nfx1, Nfyb, Nhsl3, Nle1, Nptx1, Nrip1, Nrxn2, Ntf3, Nuak1, Nudt15, Odf2, Osr1, Otoa, P3h3, Padi6, Pan3, Pcdha3, Pcdhb11, Pcdhga1, Pcf11,
Pdgfrb, Pear1, Phf12, Phyhip, Pkia, Pla2g4e, Plch2, Plscr3, Pms2, Porcn, Pkd1, Prpf40a, Prr12, Psmf1, Rab34, Rab3d, Ranbp17, Rbfox3, Rbm22, Rbm33, Rbm7, Rev1, Rexo1, Rlf, Rnf38,
Robo4, RP23-145I16.3, Rpl18-ps1, Rpl35a-ps2, Rpl35a-ps3, Rpl35a-ps4, Rpl35a-ps6, Rps12, Rps6ka5, Rpusd3, Rtel1, Samd8, Sbf2, Scarf2, Sdr42e1, Sema4b, Sla, Setd1a, Shf, Ski, Slc13a4, Slc16a11, Slc25a34, Slc2a9, Slc35b3,
Slc60a1, Slc6a15, Slc75a1, Smok4a, Smpdl3b, Snapc4, Spata2, Spata31d1e, Srrm4, Ston1, Stxbp2, Suco, Taf5l, Tbata, Tcerg1, Tead4, Tet2, Tex9, Tgfbr3, Tmem161b, Tmem201, Tmem82, Trim28, Trim39, Tyw3,
Ube2i, Unk, Usp12, Usp36, Usp48, Vwf, Wdr90, Wiz, Wnk2, Wscd2, Xpc, Ybx2, Yrdc, Zc3h6, Zdhhc4, Zdhhc8, Zfp1, Zfp26, Zfp46, Zfp512b, Zfp628, Zfp787, Zfp865, Zgrf1, Zkscan2

Down-regulated or lower (250):
1810009A15Rik, Abhd12b, Acadm, Acrbp, Acss2, Adamts4, Adamtsl4, Adcyap1, Agpat4, Aktip, Alg14, Ankrd34c, Anln, Ano4, Arln, Armcx6, Asap3, Atat1, BC068281, Bcas1, Bfsp2, Btbd16, Ca2, Cachd1, Ccdc184,
Ccdc190, Ccdc24, Ccp110, Cdc42ep2, Chi3l1, Chmp1b, Chordc1, Ckmt1, Col11a1, Col11a2, Col15a1, Creb3l2, Crebl2, Creld1, Cryab, Ctnna1, Cyp51, Desi1, Dnaaf10, Dock10, Dock5, Dzip1, Ell2, Elovl7, Emcn,
Enpp2, Enpp4, Enpp6, Erbb3, Eri1, Ermn, Evi2a, Evi2b, Fabp5, Fam167a, Fdps, Fgg, Fkbp14, Fn3k, Frmd4b, Frmd8, Gatm, Gfap, Gjc2, Gltp, Gm14296, Gm14418, GM15440, Gm20605, GM43738,
Gm5859, Gm9385, Gm9797, Gnpda2, Gpr17, Gpr37, Gramd2b, Gskip, Gsn, Gyg1, Hax1, Hcrtr2, Hebp2, Hmmr, Hmox1, Hspa4l, Hspa5, Hspa8, Hspb1, Idh1, Idi1, Il33, Inppl1, Insc, Insig1,
Ints8, Itgb4, Jam3, Josd2, Kank1, Kbtbd2, Kcne5, Kcnh8, Kcnj10, Kcnj14, Kcnj2, Kctd21, Kif23, Klhdc7a, Kmt5a, Lamtor5, Lct, Ldah, Lipa, Magt1, Manf, Med21, Med7, Mettl3, Mettl5,
Mfrp, Mien1, Mis12, Mkks, Mlec, Mrgpre, Mrpl34, Mrps6, Mtap, Myl6b, Myoc, Ndufaf2, Nefl, Nefm, Neu4, Ninj2, Nipal4, Nkx2-2, Npc2, Nsdhl, Ntaq1, Ntsr2, Olig1, Id3, P4ha1,
P4ha3, Pacsin2, Padi2, Pals1, Paqr7, Pde8a, Pdia4, Pdia6, Pgap2, Pgk1, Phf23, Pip5kl1, Pla2g6, Plaat3, Plau, Plod1, Pls1, Pnp, Polr1has, Pomt1, Prcp, Prlr, Prmt2, Prob1, Prr18,
Psat1, Ptrh1, Pttg1, Qdpr, Rad51c, Rasal3, Rftn1, Rgs10, Rhoq, Rhov, Rida, RP23-253I14.4, Rpl35, Rps12-ps3, S100a13, Samd4, Scd1, Scd2, Sdf2l1, Sema4d, Senp8, Serpinb1a, Serpine2, Sh3bp5l, Sh3d19,
Slc18a2, Slc22a23, Slc44a1, Slc45a3, Slc5a3, Slco3a1, Snx33, Sox10, Sox2, Spart, Srpk3, Stard3, Stip1, Stk36, Tal1, Taldo1, Tjap1, Tm6sf2, Tmco1, Tmeff1, Tmeff2, Tmem107, Tmem229a, Tmem39a, Tmem63a,
Tmsb10b, Tmt1a, Tra2a, Trim36, Trim59, Trp53inp2, Trp63, Tspan12, Ttbk2, Ttc33, Ugp2, Ugt8a, Vps26c, Xirp2, Xlr3a, Ypel2, Zdbf2, Zfhx4, Zfp14, Zfp456, Zfp524, Zfp773, Zfp931, Zfp983, Zmym1
